CPC002 VCAP 24H-pravastatin sodium salt-10.0
Homo sapiens, Enrichr library LINCS L1000 Chem Pert

Set type: genes differentially expressed after treatment with a drug or compound
Resource: https://clue.io/

Up-regulated or higher (76):
LDHC ANGPT2 ASPN MROH9 DRAM1 DPF2 EPB41L2 ASGR2 DCTN5 IFT81 GNA15 RBM48 ARHGAP25 TMEM267 ANKRD12 AKAP13 ARHGEF2 B3GALT1 DNAJB5 EIF1AX ADAMTS8 GOSR1 ERG28 COCH STK10
DDX19A ARPC2 BABAM2 BGN ILK CACNB1 CEP104 ASMTL ATXN7L1 AHNAK L1TD1 HEMK1 CEP85 HOXA11 ALDOB BLOC1S1 CRB1 ALOX5AP CENPN ARPP19 ABHD5 PARP2 AP3D1 GRTP1 H3C11
CPS1 GSTZ1 DLGAP4 GABRP ATG3 CNTNAP1 APOE CPNE6 ARHGAP28 FBLN1 ADCYAP1 ELF5 EHD1 CAT CHST3 ASB4 ARHGAP15 APEH C5 CRY2 FOXJ3 CRTC3 CD7 BLNK ADA
CRIM1

Down-regulated or lower (75):
PTPN21, ABHD4, GABPB1, STAMBP, PPIA, ENSA, NR2E3, IMPG1, NFKBIB, PPWD1, ZXDB, PRAMEF11, DTX2, PVALB, PKLR, ERO1A, CEP68, NR0B2, NRP2, NPEPL1, NR0B1, RREB1, CEND1, PCBD1, NPR1,
PPFIBP2, CLU, YME1L1, KLRC3, MIA2, ADAM8, PVR, WNT7A, CEP76, SMYD3, AUP1, HMOX1, FLT1, GGCX, DIPK1A, ZNF148, WSB2, FUBP1, ZNF83, CEP72, KNG1, ZXDC, IFT122, MBD3, RETSAT,
GATA1, RPA1, ABCD3, ARMH3, NALF2, NCAPD2, ALDH3A2, ABCB6, NEU2, ZNF821, GPATCH8, EDA2R, KIF18B, SOX11, FSD1, ATP1B1, PRDM16, LIN7A, REEP4, IFNA14, ASPM, TBC1D1, PROM1, LILRB3, KTN1
